Gene set: mitoxantrone-5354
Species: Homo sapiens
Database: Harmonizome dataset CMAP Signatures of Differentially Expressed Genes for Small Molecules
Set type: small molecule perturbation
Association: gene-small molecule associations by differential expression of gene following small molecule perturbation
Measurement: gene expression by microarray

Increased expression (100):
- LAMP1 (lysosome associated membrane protein 1)
- CCPG1 (cell cycle progression 1)
- MACROH2A2 (macroH2A.2 histone)
- BFSP1 (beaded filament structural protein 1)
- HDGFL3 (HDGF like 3)
- NACA2 (nascent polypeptide associated complex subunit alpha 2)
- CXCL8 (C-X-C motif chemokine ligand 8)
- S100A6 (S100 calcium binding protein A6)
- CFAP70 (cilia and flagella associated protein 70)
- FBXO31 (F-box protein 31)
- CRIP1 (cysteine rich protein 1)
- POFUT1 (protein O-fucosyltransferase 1)
- DOCK6 (dedicator of cytokinesis 6)
- TCP10L3 (t-complex 10 like 3 (pseudogene))
- AAGAB (alpha and gamma adaptin binding protein)
- TMT1A (thiol methyltransferase 1A)
- DLC1 (DLC1 Rho GTPase activating protein)
- CGA (glycoprotein hormones, alpha polypeptide)
- LAMC2 (laminin subunit gamma 2)
- SMC1A (structural maintenance of chromosomes 1A)
- RPL13P5 (ribosomal protein L13 pseudogene 5)
- STC1 (stanniocalcin 1)
- C1orf21 (chromosome 1 open reading frame 21)
- TLE2 (TLE family member 2, transcriptional corepressor)
- RAD51B (RAD51 paralog B)
- NF2 (NF2, moesin-ezrin-radixin like (MERLIN) tumor suppressor)
- VEGFC (vascular endothelial growth factor C)
- SYNGR1 (synaptogyrin 1)
- UPF1 (UPF1 RNA helicase and ATPase)
- TAP1 (transporter 1, ATP binding cassette subfamily B member)
- MOCS1 (molybdenum cofactor synthesis 1)
- LMF1 (lipase maturation factor 1)
- B4GALT7 (beta-1,4-galactosyltransferase 7)
- IFI35 (interferon induced protein 35)
- ZNF277 (zinc finger protein 277)
- SF3A2 (splicing factor 3a subunit 2)
- MED16 (mediator complex subunit 16)
- OPCML (opioid binding protein/cell adhesion molecule like)
- EXOC7 (exocyst complex component 7)
- TBCD (tubulin folding cofactor D)
- SYT5 (synaptotagmin 5)
- ARHGDIB (Rho GDP dissociation inhibitor beta)
- NFKBIB (NFKB inhibitor beta)
- EHD2 (EH domain containing 2)
- LIME1 (Lck interacting transmembrane adaptor 1)
- MICAL1 (microtubule associated monooxygenase, calponin and LIM domain containing 1)
- SFTPB (surfactant protein B)
- CEACAM6 (CEA cell adhesion molecule 6)
- PCDHB3 (protocadherin beta 3)
- RPS3A (ribosomal protein S3A)
- OPRPN (opiorphin prepropeptide)
- SLIT2 (slit guidance ligand 2)
- DGAT1 (diacylglycerol O-acyltransferase 1)
- EPB41L1 (erythrocyte membrane protein band 4.1 like 1)
- ITGB5 (integrin subunit beta 5)
- DNAL4 (dynein axonemal light chain 4)
- IFI6 (interferon alpha inducible protein 6)
- WDTC1 (WD and tetratricopeptide repeats 1)
- PDCD6 (programmed cell death 6)
- GAD1 (glutamate decarboxylase 1)
- ZYX (zyxin)
- MYL4 (myosin light chain 4)
- CLN3 (CLN3 lysosomal/endosomal transmembrane protein, battenin)
- GBF1 (golgi brefeldin A resistant guanine nucleotide exchange factor 1)
- PDLIM7 (PDZ and LIM domain 7)
- TP53I11 (tumor protein p53 inducible protein 11)
- ABCD1 (ATP binding cassette subfamily D member 1)
- SLC12A8 (solute carrier family 12 member 8)
- CGREF1 (cell growth regulator with EF-hand domain 1)
- DMP1 (dentin matrix acidic phosphoprotein 1)
- FLNA (filamin A)
- FLT1 (fms related receptor tyrosine kinase 1)
- CNN2 (calponin 2)
- GAL (galanin and GMAP prepropeptide)
- RPL10 (ribosomal protein L10)
- RCN3 (reticulocalbin 3)
- ARL4C (ARF like GTPase 4C)
- LGALS3BP (galectin 3 binding protein)
- CHST1 (carbohydrate sulfotransferase 1)
- SPRR2B (small proline rich protein 2B)
- SOCS2 (suppressor of cytokine signaling 2)
- IFI27 (interferon alpha inducible protein 27)
- PDE6B (phosphodiesterase 6B)
- SCN1B (sodium voltage-gated channel beta subunit 1)
- IFITM1 (interferon induced transmembrane protein 1)
- ISG15 (ISG15 ubiquitin like modifier)
- BGLAP (bone gamma-carboxyglutamate protein)
- ABCC3 (ATP binding cassette subfamily C member 3)
- MAP4 (microtubule associated protein 4)
- PITPNM1 (phosphatidylinositol transfer protein membrane associated 1)
- LOXL2 (lysyl oxidase like 2)
- ICAM1 (intercellular adhesion molecule 1)
- CD40 (CD40 molecule)
- SERHL2 (serine hydrolase like 2)
- KIF21B (kinesin family member 21B)
- SERPINA3 (serpin family A member 3)
- FSCN1 (fascin actin-bundling protein 1)
- SOX12 (SRY-box transcription factor 12)
- SMARCD1 (SWI/SNF related BAF chromatin remodeling complex subunit D1)
- GIT2 (GIT ArfGAP 2)

Decreased expression (100):
AEN ANKRD49 ARHGEF3 ARID5B ARMC7 ARMCX1 ASTE1 CASP8AP2 CCNE2 CCNL1 CDK7 CDKN1B CHMP7 CITED2 CLDND1 CLK1 CLK4 CLP1 CSTF1 DDIT4 DNAJB1 DOLK E2F6 ERCC6L FANCF
FASTKD5 FBXO5 FOXA1 GPATCH1 GTF2H2B H4C3 HAUS3 HILPDA HSPA8 ID3 IER2 IER3 IER5 JUNB KANSL2 KBTBD2 KIAA0232 KLF10 LEMD3 MBIP MED17 MED7 METTL18 MYC NFKBIA
NOTCH2NLA OSER1 PCGF1 PKD2 PLEKHF2 PLK2 POP1 RANBP6 RARS1 RBM15 RBM4B RESF1 RHOB RND3 RNF113A RSBN1 RSRP1 SERTAD3 SLC38A2 SMAD7 SNRNP35 TAF7 TBCC TGIF1 TIPARP
TMEM115 TRIB1 TRIM13 TRIM32 TRIM52 TSC22D1 TXNIP TYW2 UBC URGCP WDR5B ZBED5 ZBTB3 ZBTB5 ZC3H4 ZNF107 ZNF14 ZNF217 ZNF267 ZNF274 ZNF443 ZNF587 ZNF7 ZNF84 ZNF85
